# CPC006 HA1E 24H-l-690,488-10.0

Organism: Homo sapiens
Source: Enrichr library LINCS L1000 Chem Pert
Set type: genes differentially expressed after treatment with a drug or compound
Resource: https://clue.io/

Up-regulated or higher (102):
ACO2, ACTL7A, AFF1, AHCYL2, ALDH3A1, ALDH9A1, ALDOA, ALOX5AP, AMPD3, APOE, ARL3, ARMC6, ARSD, ASCL1, ATP6V0E1, AURKA, BMP7, BTF3P11, C2CD2L, C2orf72, CA12, CCDC7, CEP164, CEP76, CHRNA2,
CLASP2, CLEC1B, CMAS, CMPK1, CNOT1, CPNE3, CRTC3, DGCR6L, DNASE1L2, DPF2, DSN1, DSTNP2, DYNLT3, ELP4, EPOR, FAM182B, FASTKD5, GABRP, HDGFL3, HEXB, HGD, HIP1R, HSPG2, HUNK, HUS1,
IFT122, IKBKB, IL12A, IL16, IL1R1, IL6ST, ITCH, ITSN1, KCND3, KCNQ1, KLHL26, KLKB1, KRT5, LINC00472, LONP2, LST1, MACF1, MACO1, MAGOHB, MLNR, NPAS2, NPHP4, NR1H2, NR3C1, NR4A3,
NRF1, NRXN3, NSUN5, NSUN5P1, NTRK3, NUP85, OGT, OTUB1, PGAM1, PIP4K2A, PLPBP, PRG4, PSG3, PSMA7, RUNX3, STAC, STEAP1B, SYNRG, TBC1D1, TBC1D31, TCP11L1, TG, TGM2, TRPM3, WASHC3,
WWOX, ZNF33B

Down-regulated or lower (121):
- AAGAB (alpha and gamma adaptin binding protein)
- ABCA5 (ATP binding cassette subfamily A member 5)
- ABCA6 (ATP binding cassette subfamily A member 6)
- ABCB6 (ATP binding cassette subfamily B member 6 (LAN blood group))
- AIMP2 (aminoacyl tRNA synthetase complex interacting multifunctional protein 2)
- AKT1 (AKT serine/threonine kinase 1)
- ALDH3B1 (aldehyde dehydrogenase 3 family member B1)
- ANKRD36BP2 (ankyrin repeat domain 36B pseudogene 2)
- ANXA11 (annexin A11)
- AOX1 (aldehyde oxidase 1)
- APBB2 (amyloid beta precursor protein binding family B member 2)
- ARHGAP25 (Rho GTPase activating protein 25)
- ARHGAP28 (Rho GTPase activating protein 28)
- ARID3B (AT-rich interaction domain 3B)
- ARID4A (AT-rich interaction domain 4A)
- ARID5B (AT-rich interaction domain 5B)
- ARL4D (ARF like GTPase 4D)
- ARPC4 (actin related protein 2/3 complex subunit 4)
- ASB1 (ankyrin repeat and SOCS box containing 1)
- ASIC2 (acid sensing ion channel subunit 2)
- ATF4 (activating transcription factor 4)
- B3GALT1 (beta-1,3-galactosyltransferase 1)
- BATF (basic leucine zipper ATF-like transcription factor)
- BCAT1 (branched chain amino acid transaminase 1)
- BCLAF1 (BCL2 associated transcription factor 1)
- BLZF1 (basic leucine zipper nuclear factor 1)
- BMP1 (bone morphogenetic protein 1)
- BMP2K (BMP2 inducible kinase)
- C2 (complement C2)
- CA12 (carbonic anhydrase 12)
- CALM1 (calmodulin 1)
- CALML5 (calmodulin like 5)
- CARMIL1 (capping protein regulator and myosin 1 linker 1)
- CBFA2T2 (CBFA2/RUNX1 partner transcriptional co-repressor 2)
- CBR3 (carbonyl reductase 3)
- CCL11 (C-C motif chemokine ligand 11)
- CCL5 (C-C motif chemokine ligand 5)
- CD7 (CD7 molecule)
- CDC20 (cell division cycle 20)
- CDKN2D (cyclin dependent kinase inhibitor 2D)
- CELA2B (chymotrypsin like elastase 2B)
- CENPM (centromere protein M)
- CHD7 (chromodomain helicase DNA binding protein 7)
- CHRNA4 (cholinergic receptor nicotinic alpha 4 subunit)
- CHRNB1 (cholinergic receptor nicotinic beta 1 subunit)
- CISD1 (CDGSH iron sulfur domain 1)
- CLEC7A (C-type lectin domain containing 7A)
- CLPX (caseinolytic mitochondrial matrix peptidase chaperone subunit X)
- CNNM1 (cyclin and CBS domain divalent metal cation transport mediator 1)
- CPS1-IT1 (CPS1 intronic transcript 1)
- CR2 (complement C3d receptor 2)
- CREB1 (cAMP responsive element binding protein 1)
- CTDP1 (CTD phosphatase 1)
- CYP2A6 (cytochrome P450 family 2 subfamily A member 6)
- DAXX (death domain associated protein)
- DCAF6 (DDB1 and CUL4 associated factor 6)
- DCAF8 (DDB1 and CUL4 associated factor 8)
- DCHS1 (dachsous cadherin-related 1)
- DCT (dopachrome tautomerase)
- DDX23 (DEAD-box helicase 23)
- DDX3X (DEAD-box helicase 3 X-linked)
- DNAH9 (dynein axonemal heavy chain 9)
- DNAJC22 (DnaJ heat shock protein family (Hsp40) member C22)
- DRAM1 (DNA damage regulated autophagy modulator 1)
- DSG2 (desmoglein 2)
- DUSP22 (dual specificity phosphatase 22)
- EDN2 (endothelin 2)
- EEF1D (eukaryotic translation elongation factor 1 delta)
- EGFR (epidermal growth factor receptor)
- EGR1 (early growth response 1)
- EHMT1 (euchromatic histone lysine methyltransferase 1)
- EIF5A (eukaryotic translation initiation factor 5A)
- ELOC (elongin C)
- ERGIC3 (ERGIC and golgi 3)
- ESR1 (estrogen receptor 1)
- FAM149B1 (family with sequence similarity 149 member B1)
- FDFT1 (farnesyl-diphosphate farnesyltransferase 1)
- FKBP4 (FKBP prolyl isomerase 4)
- FTSJ1 (FtsJ RNA 2'-O-methyltransferase 1)
- GAPDH (glyceraldehyde-3-phosphate dehydrogenase)
- GMNN (geminin DNA replication inhibitor)
- GNL3L (G protein nucleolar 3 like)
- GORASP2 (golgi reassembly stacking protein 2)
- GTF2A1 (general transcription factor IIA subunit 1)
- HCG4 (HLA complex group 4)
- HEBP1 (heme binding protein 1)
- HGF (hepatocyte growth factor)
- HLA-DOA (major histocompatibility complex, class II, DO alpha)
- HLA-DRA (major histocompatibility complex, class II, DR alpha)
- HLF (HLF transcription factor, PAR bZIP family member)
- HLTF (helicase like transcription factor)
- HMG20B (high mobility group 20B)
- LPGAT1 (lysophosphatidylglycerol acyltransferase 1)
- LST1 (leukocyte specific transcript 1)
- LYRM1 (LYR motif containing 1)
- MAMLD1 (mastermind like domain containing 1)
- MAPKAPK2 (MAPK activated protein kinase 2)
- MELK (maternal embryonic leucine zipper kinase)
- MYO10 (myosin X)
- NAXD (NAD(P)HX dehydratase)
- NCK2 (NCK adaptor protein 2)
- NOTCH1 (notch receptor 1)
- NUS1P3 (NUS1 pseudogene 3)
- OXCT1 (3-oxoacid CoA-transferase 1)
- PDE4DIP (phosphodiesterase 4D interacting protein)
- PLA2G15 (phospholipase A2 group XV)
- POLD4 (DNA polymerase delta 4, accessory subunit)
- PPWD1 (peptidylprolyl isomerase domain and WD repeat containing 1)
- PTPN1 (protein tyrosine phosphatase non-receptor type 1)
- RAC2 (Rac family small GTPase 2)
- RALB (RAS like proto-oncogene B)
- RECK (reversion inducing cysteine rich protein with kazal motifs)
- RENBP (renin binding protein)
- RFX5 (regulatory factor X5)
- RSU1 (Ras suppressor protein 1)
- SMNDC1 (survival motor neuron domain containing 1)
- SNHG20 (small nucleolar RNA host gene 20)
- TP53BP1 (tumor protein p53 binding protein 1)
- TRAPPC3 (trafficking protein particle complex subunit 3)
- VIPAS39 (VPS33B interacting protein, apical-basolateral polarity regulator, spe-39 homolog)
- XK (X-linked Kx blood group antigen, Kell and VPS13A binding protein)
